Organism: Homo sapiens
Source: Enrichr library RNAseq Automatic GEO Signatures Human
Set type: genes differentially expressed between conditions of a GEO RNA-seq study

Up-regulated or higher (250):
ABCA4 AC013474.4 ACAT2 ACSL3 ACVR1 ADM2 AGAP3 AL365273.1 AL513122.1 AL513122.2 ANKFN1 ANO7L1 ASRGL1 ATP6V0D2 ATP6V1E1 AUP1 B3GNT2 BAMBI BCAP31 BLVRA BMP8B BRSK1 C2CD2L CARS2 CASP9
CATSPER1 CCL20 CD22 CDC16 CDK16 CDKL2 CDKN2D CDKN3 CEACAM1 CEBPB CETN4P CHCHD10 CHST11 CISD2 CLEC3B COQ10B CTLA4 CTSB CXorf38 CYB5R3 CYP51A1 DBNDD1 DCPS DDRGK1 DEPDC5
DHCR7 DNASE1L1 DOCK9 DPT DRG1 DSTNP2 DUSP4 ECM1 EDEM1 EEPD1 EFEMP1 EGR3 EIF4EBP1 EIF5A2 ELF4 EMILIN2 EMP3 ENO2 EPHX4 ETV4 FAM163A FAM50A FAM81A FDX1 FES
FOS FOSL1 FOSL2 FTH1P3 GAS2L1 GJB1 GLDC GNB1 GPR3 GPR55 GSN GYPC H1-0 HEY1 HEY2 HIVEP2 HJURP IDS IFNAR2 IFNGR2 IGFN1 IL1B IL23R IL40 ILKAP
IRAK1 ITPKA KCNG3 KCTD9 KIFC3 KRT18P5 LAMB3 LAMP3 LGALS1 LGALS3 LIMK2 LONRF3 LPXN LRRC37A15P LY75 MAFF MC1R MCUB MEX3C MFSD6 MIOX MLX MRGPRX4 MRPL39 MSMO1
MTCP1 NAA10 NAGA NANOS3 NCEH1 NFKBID NIPA1 NLRP3 NPAS2 NRROS NSDHL OSR2 OXCT2 PBK PDE4A PDK3 PDLIM2 PECR PFKFB4 PGK1 PHC2 PI16 PIM3 PLB1 PLP2
PMM1 POMP PPP1R15A PPP1R3B PPP1R7 PPP3CC PRICKLE3 PRR9 PSMD8 PTGES3L-AARSD1 PTPN18 PTS QDPR RAC2 RASL10A REEP4 RGS10 RGS9 RGS9BP RHBDF1 RIPK4 RIPOR1 RNF181 RNF182 RNF208
RNF223 RNPEPL1 RP11-159J3.1 RP11-26J3.4 RP11-465B22.3 RP11-49K24.6 RP11-550F7.1 RP11-566K11.2 RP11-762I7.5 RPS19BP1 RUNX2 SAA2 SAPCD2 SCML4 SDC3 SEMA4C SEMA5A SERPINB2 SERPINB8 SH2B3 SH3BP4 SHKBP1 SIGLEC15 SLAMF7 SLC16A3
SLC25A17 SLC25A48 SLC2A3 SLC35F6 SLC39A14 SLC67A1 SLC67A1-AS SLC7A11 SLC9D1 SMPDL3B SNAI3 SOCS3 SPAG1 SPATA12 SPHK1 SREBF2 ST6GALNAC4 SUN2 TBC1D22A TDRKH TESK2 TFRC TIPE1 TM4SF19 TM7SF2
TMBIM1 TMEM163 TMEM184B TMEM191B TNFAIP3 TPD52 TRAF2 TRIM47 TRPV2 TSPAN1 U47924.6 UAP1L1 UBASH3B UBE2F UBE2S UCN2 UPK1A UPP1 USP53 VMA22 VWA1 WIPF1 WIPI1 YWHAH ZNF365

Down-regulated or lower (250):
ABCA9, ABCC5, ACTA2, ADAM22, ADD2, ADGRD1, ADNP, ADRA2A, AFF2, AGAP10P, AGAP7P, AGAP9, AHRR, ALDH7A1, AMER1, ANKDD1B, ANKRA2, APBB2, ARMH4, ARRDC3, ARRDC4, ARSK, ASPA, ATF7IP, ATOSA,
ATXN7L3B, AZGP1, AZGP1P1, B4GALNT2, BCAS4, BMF, BMS1P1, BMS1P2, BOD1, BRD8, BTF3L4, C19orf44, C6orf163, C8orf44, CAAP1, CAMLG, CARD8, CCDC146, CCNG1, CDC23, CDK20, CDK7, CEP164P1, CERS6, CFAP210,
CFH, CHRM1, CNOT6, COL24A1, COMMD10, CRIM1, CSNK1G3, CTD-2235C13.1, CTIF, DCP2, DHX29, DIMT1, DLX5, DMD, DNAAF11, DNAJB4, DOK6, DROSHA, E2F5, EFHC1, EGFL8, ENC1, FAHD2CP, FAM110B, FAM117B,
FAM153A, FAM8A1, FAM90A1, FARS2, FBXL22, FBXW10B, FBXW9, FCHO2, FKBPL, FSD2, GPBP1, GTF2IRD1, HDAC3, HLX, HNRNPA0, HYCC1, IMPG2, KCNK2, KDM3B, KLHDC3, KSR1, LHFPL2, LIMCH1, LMO3, LPCAT1,
LRRC34, LRRN2, LUC7L, MAML1, MAML3, MAPK15, MAPT, MAT2B, MBTD1, MED7, MEF2B, MEX3A, MEX3B, MIER3, MRPS27, MTMR10, MTREX, MXD4, NADK2, NAIP, NLN, NR2F2, NREP, NSD1, NSMCE2,
NUDCD2, OR6L2P, PCDHA3, PDCD4, PGGT1B, PHYKPL, PIAS2, PLK2, PLPP1, PLS3, PLXNB1, PNMA3, POC5, PPM1D, PPT2-EGFL8, PRDM11, PRKCA, PRMT6, PRR3, QTRT1, RANBP17, RASGRF2, RBM11, RBMS3, RCAN2,
RGR, RHOBTB1, RIOK2, RMND5B, RNF141, RNF150, RNF39, RNF44, RP11-124L9.1, RP11-124L9.2, RP11-1264N5.1, RP11-1305N21.3, RP11-1319K7.1, RP11-1415C14.3, RP11-163O19.8, RP11-195E2.2, RP11-252I14.2, RP11-497H16.5, RP11-848G14.2, RP11-958N24.2, RP11-974F13.5, RP4-800G7.2, RPE65, RUFY1, SCML2,
SEPTIN8, SETDB1, SGCD, SHANK3, SLC23A1, SLC25A27, SLC25A46, SLC35G1, SLCO1C1, SLFN13, SMAD1, SMIM10L2A, SMIM15, SMN1, SOX4, SPIN4, SRGAP3, STON1, SYNPO, TAS2R6P, TATDN1, TBX1, TDRD6, THG1L, THUMPD1,
TMCO6, TMEM167A, TMEM171, TMEM176B, TMT1A, TRIM16, TRIM16L, TRIM5, TRPV3, TSPAN15, TTC17, TTC23L, TTC33, TUB, TUSC1, TXNIP, TYRP1, UBD, UBLCP1, USP42, USP49, UTP15, WDR36, WDR70, WDR73,
YTHDC2, ZBTB40, ZC2HC1A, ZFP2, ZFP69B, ZHX1, ZKSCAN7, ZNF16, ZNF169, ZNF214, ZNF232, ZNF239, ZNF250, ZNF346, ZNF354A, ZNF397, ZNF485, ZNF496, ZNF554, ZNF555, ZNF561, ZNF740, ZNF783, ZNF843, ZSWIM6

Gene list: Platform Melanoma 95 Pdx GSE129127 1
Study: GSE129127
